# EML4

Organism: Homo sapiens
Source: Harmonizome dataset CM4AI KOLF21J CRISPRi Gene Perturbation Atlas
Set type: gene perturbation
Association: gene-gene perturbation associations by differential expression of gene A following perturbation of gene B
Measurement: gene expression by RNA-seq

echinoderm microtubule associated protein like 4. This gene is a member of the echinoderm microtubule associated protein-like family. The encoded WD-repeat protein may be involved in microtubule formation. Abnormal fusion of parts of this gene with portions of the anaplastic lymphoma receptor tyrosine kinase gene, which generates EML4-ALK fusion transcripts, is one of the primary mutations associated with non-small cell lung cancer. Alternative splicing of this gene results in two transcript variants. [provided by RefSeq, Jan 2015] (NCBI Entrez Gene Database, 27436)

Increased expression (227):
ECI2 OR2A7 PRB1 P2RY6 MS4A6E TMPRSS11F PDE6C SPOCK2 SLC6A2 SLC5A8 ZNF503 IL12RB1 PCDHA2 PCDHA3 TLR6 IL6 ZIC1 MEOX2 NIPA2 ERVFRD-1 PPP1R42 LTBP2 PTPRQ PCDHA5 CHRND
SERPINA10 IGFL2 GPR22 VAMP5 TRIM74 BRINP2 BIRC3 TDRD1 LCN12 CRH TRDN PLK5 LYVE1 KCNJ8 SHC2 PTX3 CYP2A13 CABP4 NANOS3 CD160 PCDHB9 TNNI1 GRXCR2 CLEC19A TMEM100
SHE CATSPERH HJV PLAAT4 SMIM38 MYOCOS CCN3 ALPG ODAD1 PNMA8B NECTIN4 YIPF7 CPLANE2 MPIG6B GARIN6 OR9H1 SPATA31G1 CIMIP4 EXOC1L LINC02268 KIF1C-AS1 LOC124903372 RHEX SMIM31 LY6L
ST6GALNAC2 C2orf72 CLDN16 FAM228A C15orf62 TAF1C LTB PRG4 ACE2 ASZ1 PABPC1L2B GTSF1 C1QL2 ZNF441 PROZ WDR64 TRPC7 ACER1 RHCG RD3 DNAAF1 FIMP1 OR6F1 GIPR TMPRSS7
TMPRSS3 APOBEC4 ANKRD11 KCTD19 ZC3H12D TFAP2E CCDC154 SEMG1 CHIT1 BRD9 SERPINI2 NSUN6 C17orf107 RPIA C9orf57 TRPM2 TMEM86B DAW1 PLA2G12B AGAP2 PIK3C2G EPHA5 STMND1 SMAD2 RGS11
TMEM204 SLC47A2 ALDH3B2 LYL1 NIT2 SEC14L5 KISS1 TTC14 TPSG1 SVOP CDHR2 HK3 EFCAB9 GPR12 GSTT2B RSPH10B2 CTAGE9 HSPA1L FAM111A KLK11 LDLRAD1 RECQL TM4SF19 MYO1A CXorf49C
PANO1 TTC24 MYH7B UGGT2 MAS1 SMPD1 SPACA1 ZNF831 GOLGA8H LARP7 CCL25 CPLX1 SPEN TBATA RHOG CYGB NDUFB6 NLRP7 IL17B INSL3 LANCL3 MEIOB KCNK15 PADI6 OR10G3
EFCAB12 NLRP3 FAIM2 SERPINB4 CD226 APOA1 CYP27A1 ZNF280B IDO1 IGSF1 TSHR ZNF442 PACS2 IKBKB GFPT1 STX7 FBXO16 SAMD4B GOLGA1 C18orf54 ACOT7 GALT DEDD2 FEM1B PIN4
GANC PLCL1 IGF2R ATAD3A COBL NFKBID KATNAL1 MSRB1 MTCL1 GALNT18 LHFPL6 RPL38 SUPT3H TTBK2 SYT16 TCF7L2 ARMC9 ARAP2 HEXA PYROXD2 GPR27 PHF23 ETV6 PDHA1 MAPK1IP1L
SLC25A26 VAC14

Decreased expression (122):
- EML4 (EMAP like 4)
- NALCN (sodium leak channel, non-selective)
- CD320 (CD320 molecule)
- CYP2B6 (cytochrome P450 family 2 subfamily B member 6)
- TWF2 (twinfilin actin binding protein 2)
- TRIM27 (tripartite motif containing 27)
- RGS12 (regulator of G protein signaling 12)
- DYDC2 (DPY30 domain containing 2)
- HSD17B11 (hydroxysteroid 17-beta dehydrogenase 11)
- ZFPM2 (zinc finger protein, FOG family member 2)
- SLC29A4 (solute carrier family 29 member 4)
- PRKRA (protein activator of interferon induced protein kinase EIF2AK2)
- APLF (aprataxin and PNKP like factor)
- DERL3 (derlin 3)
- CNTN3 (contactin 3)
- ARID5B (AT-rich interaction domain 5B)
- TOP2B (DNA topoisomerase II beta)
- CRACR2A (calcium release activated channel regulator 2A)
- SLC30A3 (solute carrier family 30 member 3)
- FAM171B (family with sequence similarity 171 member B)
- RNF43 (ring finger protein 43)
- WFDC10B (WAP four-disulfide core domain 10B)
- RAB9A (RAB9A, member RAS oncogene family)
- MEIS3 (Meis homeobox 3)
- TNFRSF11A (TNF receptor superfamily member 11a)
- DLST (dihydrolipoamide S-succinyltransferase)
- SBK2 (SH3 domain binding kinase family member 2)
- BRIP1 (BRCA1 interacting DNA helicase 1)
- NFKBIE (NFKB inhibitor epsilon)
- ACSF3 (acyl-CoA synthetase family member 3)
- ADAM17 (ADAM metallopeptidase domain 17)
- CDC42EP1 (CDC42 effector protein 1)
- FOSL1 (FOS like 1, AP-1 transcription factor subunit)
- MRPL41 (mitochondrial ribosomal protein L41)
- INMT (indolethylamine N-methyltransferase)
- KBTBD11 (kelch repeat and BTB domain containing 11)
- EID1 (EP300 interacting inhibitor of differentiation 1)
- ABCB5 (ATP binding cassette subfamily B member 5)
- GPN3 (GPN-loop GTPase 3)
- FLT4 (fms related receptor tyrosine kinase 4)
- CWC15 (CWC15 spliceosome associated protein)
- PXMP4 (peroxisomal membrane protein 4)
- AKAP5 (A-kinase anchoring protein 5)
- SMIM1 (small integral membrane protein 1 (Vel blood group))
- PLAG1 (PLAG1 zinc finger)
- SLC10A3 (solute carrier family 10 member 3)
- HMGCS1 (3-hydroxy-3-methylglutaryl-CoA synthase 1)
- INSIG1 (insulin induced gene 1)
- INAFM1 (InaF motif containing 1)
- ELMO2 (engulfment and cell motility 2)
- SERPINE3 (serpin family E member 3)
- CD1D (CD1d molecule)
- TXLNB (taxilin beta)
- RXFP1 (relaxin family peptide receptor 1)
- ZSWIM1 (zinc finger SWIM-type containing 1)
- MNS1 (meiosis specific nuclear structural 1)
- FAM43B (family with sequence similarity 43 member B)
- HGF (hepatocyte growth factor)
- RPS21-DT (RPS21 divergent transcript)
- SLC9A2 (solute carrier family 9 member A2)
- PLEKHD1 (pleckstrin homology and coiled-coil domain containing D1)
- ZNF233 (zinc finger protein 233)
- KLHL34 (kelch like family member 34)
- COL8A1 (collagen type VIII alpha 1 chain)
- ZSCAN22 (zinc finger and SCAN domain containing 22)
- WDR90 (WD repeat domain 90)
- PTGDR (prostaglandin D2 receptor)
- PCP4L1 (Purkinje cell protein 4 like 1)
- ENTPD7 (ectonucleoside triphosphate diphosphohydrolase 7)
- PPP1R14C (protein phosphatase 1 regulatory inhibitor subunit 14C)
- ABCB1 (ATP binding cassette subfamily B member 1)
- GLB1L2 (galactosidase beta 1 like 2)
- AMH (anti-Mullerian hormone)
- CCDC121 (coiled-coil domain containing 121)
- SHLD3 (shieldin complex subunit 3)
- MSMP (microseminoprotein, prostate associated)
- KCNA3 (potassium voltage-gated channel subfamily A member 3)
- RSRC2 (arginine and serine rich coiled-coil 2)
- DNAJC28 (DnaJ heat shock protein family (Hsp40) member C28)
- SCN3B (sodium voltage-gated channel beta subunit 3)
- LEKR1 (leucine, glutamate and lysine rich 1)
- SMC5 (structural maintenance of chromosomes 5)
- MIXL1 (Mix paired-like homeobox)
- EBI3 (Epstein-Barr virus induced 3)
- GRM7 (glutamate metabotropic receptor 7)
- OR52N2 (olfactory receptor family 52 subfamily N member 2)
- NRSN1 (neurensin 1)
- CNTN5 (contactin 5)
- ANGPTL7 (angiopoietin like 7)
- PYDC1 (pyrin domain containing 1)
- FGD3 (FYVE, RhoGEF and PH domain containing 3)
- IFT172 (intraflagellar transport 172)
- HSPA4 (heat shock protein family A (Hsp70) member 4)
- PLAC8L1 (PLAC8 like 1)
- ZNF433 (zinc finger protein 433)
- CCDC82 (coiled-coil domain containing 82)
- ZNF367 (zinc finger protein 367)
- TRAPPC2L (trafficking protein particle complex subunit 2L)
- GRHL2 (grainyhead like transcription factor 2)
- SCAND1 (SCAN domain containing 1)
- PPP6R1 (protein phosphatase 6 regulatory subunit 1)
- GRIN2B (glutamate ionotropic receptor NMDA type subunit 2B)
- ANKRD45 (ankyrin repeat domain 45)
- PHB1 (prohibitin 1)
- SAT2 (spermidine/spermine N1-acetyltransferase family member 2)
- AKTIP (AKT interacting protein)
- TAFAZZIN (tafazzin, phospholipid-lysophospholipid transacylase)
- C19orf12 (chromosome 19 open reading frame 12)
- PPIB (peptidylprolyl isomerase B)
- COQ7 (coenzyme Q7, hydroxylase)
- COX7A2L (cytochrome c oxidase subunit 7A2 like)
- OOEP (oocyte expressed protein)
- GXYLT2 (glucoside xylosyltransferase 2)
- TRIP10 (thyroid hormone receptor interactor 10)
- QTRT1 (queuine tRNA-ribosyltransferase catalytic subunit 1)
- YBX1 (Y-box binding protein 1)
- NID2 (nidogen 2)
- EP400 (E1A binding protein p400)
- NDUFAF2 (NADH:ubiquinone oxidoreductase complex assembly factor 2)
- ZNF747 (zinc finger protein 747)
- GALNTL6 (polypeptide N-acetylgalactosaminyltransferase like 6)
- LHX4 (LIM homeobox 4)
